BAG2
Homo sapiens, Harmonizome dataset CM4AI KOLF21J CRISPRi Gene Perturbation Atlas

BCL2-associated athanogene 2. BAG proteins compete with Hip for binding to the Hsc70/Hsp70 ATPase domain and promote substrate release. All the BAG proteins have an approximately 45-amino acid BAG domain near the C terminus but differ markedly in their N-terminal regions. The predicted BAG2 protein contains 211 amino acids. The BAG domains of BAG1, BAG2, and BAG3 interact specifically with the Hsc70 ATPase domain in vitro and in mammalian cells. All 3 proteins bind with high affinity to the ATPase domain of Hsc70 and inhibit its chaperone activity in a Hip-repressible manner. [provided by RefSeq, Jul 2008] (NCBI Entrez Gene Database, 9532)

Set type: gene perturbation
Association: gene-gene perturbation associations by differential expression of gene A following perturbation of gene B
Measurement: gene expression by RNA-seq

Increased expression (212):
COX4I2, DNASE1L2, EPPIN, NCF1, MYBPC1, SH2D7, CCL1, LRRC52, MUC5B, DNASE1L3, AKR1C2, TNFRSF6B, HLF, FAM90A26, CLEC12A, DNAJC5G, SCGN, FBXL8, SCN2B, SERPINA12, APOA2, DMRTC1B, FAM9B, SMCO3, PITX1,
OR6B1, APOA5, IRX3, ASCL1, IL17B, RNF39, MYL4, GYS2, LRG1, TAL1, TRIM77, C1orf146, SLC28A2, OR7A17, TREML1, NAA11, ANGPTL3, FAM240A, CCN6, C3AR1, MCHR1, SMLR1, SLC2A7, MYZAP, TMPRSS6,
PROX2, CBLIF, CCDC187, RTL5, LINC02268, CIMIP3, CFAP97D2, SMIM35, LY6L, MUCL3, UBE2L5, CBY2, OR52E5, ZNF705A, SPMIP11, GOLGA7B, NR1I3, PTPRC, ACTL10, DNMT3L, TAS2R30, P2RY6, SLC45A2, ZAN, ZNF257,
FAM228A, HTR3C, CCDC42, FRK, FAM131C, PTH, PLB1, CDK5R2, TAS2R3, IFITM10, LRRC46, TEKT2, LYL1, RSPH10B, TRIM55, CD53, TBC1D10C, CAMK2A, HRCT1, ANKRD65, IFI44, TNR, NOG, FNDC9, ITGBL1,
DUSP26, CABP5, PHOSPHO1, P2RX2, PATE4, LRRC24, GCNT3, MB, CXorf58, LRRN4, IL24, PCDHAC1, RIPK3, TYR, MYLK2, HMGB4, QRFP, B4GALNT1, C7orf33, AMN, SLC4A1, IGF2, SMIM22, ABCA13, MAGEA10,
ZBED6, DNAJC22, LRRC74A, TECRL, GLT6D1, NUTM2A, CARNS1, PRSS57, RORC, IL10RA, CMTM5, PADI6, HEPN1, PF4V1, ALLC, ESAM, A4GALT, GPX2, TRDMT1, NOD1, TENM1, EPHB4, CYB5D2, GET4, EMILIN3,
THRAP3, UBE2R2, ANO6, ZNRF3, PTBP1, MUC3A, HEY1, PCDHA1, NLRC3, ROCK2, PTPN12, CAMSAP3, AP2A1, ANKH, UXT, PIGP, BMERB1, ANKRD42-DT, UNC93A, TP53BP1, KLHL18, HEATR1, ZNF764, DTX3, SPATA6,
SEL1L3, NDUFA6, SPRY3, ARGFX, JAZF1, ADORA2A, DEDD, WIZ, FBXO43, CHSY1, PGS1, SCPEP1, POU2F1, GDPD5, PLEKHD1, CLTA, TMPRSS9, TIMP3, SLC9A5, BEX1, ERCC3, PI4K2A, PCBD1, UGP2, RAB12,
DENND2C, GAS2L1, TPI1, ZNF211, CNFN, MICU3, DGKI, OMD, ZBTB45, EFNA4, CD320, PCNX3

Decreased expression (100):
- GOLGA8N (golgin A8 family member N)
- COLEC10 (collectin subfamily member 10)
- DRD3 (dopamine receptor D3)
- PCP4L1 (Purkinje cell protein 4 like 1)
- CYSLTR1 (cysteinyl leukotriene receptor 1)
- TIE1 (tyrosine kinase with immunoglobulin like and EGF like domains 1)
- MEIG1 (meiosis/spermiogenesis associated 1)
- RBP4 (retinol binding protein 4)
- ARHGAP20 (Rho GTPase activating protein 20)
- WFDC13 (WAP four-disulfide core domain 13)
- SMYD1 (SET and MYND domain containing 1)
- ABHD1 (abhydrolase domain containing 1)
- NRGN (neurogranin)
- SLX1A (structure-specific endonuclease subunit SLX1A)
- PATE2 (prostate and testis expressed 2)
- SPINK14 (serine peptidase inhibitor Kazal type 14 (putative))
- CFAP47 (cilia and flagella associated protein 47)
- TMEM225B (transmembrane protein 225B)
- EOMES (eomesodermin)
- H2BW2 (H2B.W histone 2)
- SLC26A8 (solute carrier family 26 member 8)
- KCNA2 (potassium voltage-gated channel subfamily A member 2)
- ALOX15 (arachidonate 15-lipoxygenase)
- GGTA1 (glycoprotein alpha-galactosyltransferase 1 (inactive))
- CD19 (CD19 molecule)
- DRD2 (dopamine receptor D2)
- KCNJ8 (potassium inwardly rectifying channel subfamily J member 8)
- CRIP1 (cysteine rich protein 1)
- TLR7 (toll like receptor 7)
- CHAD (chondroadherin)
- C11orf87 (chromosome 11 open reading frame 87)
- KCNRG (potassium channel regulator)
- ADPRHL1 (ADP-ribosylhydrolase like 1)
- BMP1 (bone morphogenetic protein 1)
- IL18 (interleukin 18)
- LZTR1 (leucine zipper like post translational regulator 1)
- TELO2 (telomere maintenance 2)
- NTNG1 (netrin G1)
- SLC22A4 (solute carrier family 22 member 4)
- LRRC19 (leucine rich repeat containing 19)
- CLPSL1 (colipase like 1)
- TTPA (alpha tocopherol transfer protein)
- SAXO5 (stabilizer of axonemal microtubules 5)
- LYG2 (lysozyme g2)
- CDC26 (cell division cycle 26)
- SCUBE2 (signal peptide, CUB domain and EGF like domain containing 2)
- PARP4 (poly(ADP-ribose) polymerase family member 4)
- CLDN15 (claudin 15)
- CHST13 (carbohydrate sulfotransferase 13)
- STIM2 (stromal interaction molecule 2)
- CGREF1 (cell growth regulator with EF-hand domain 1)
- RAG1 (recombination activating 1)
- BCL2L13 (BCL2 like 13)
- LPIN1 (lipin 1)
- LSMEM2 (leucine rich single-pass membrane protein 2)
- CHTF8 (chromosome transmission fidelity factor 8)
- CMKLR2 (chemerin chemokine-like receptor 2)
- EXTL3 (exostosin like glycosyltransferase 3)
- KYNU (kynureninase)
- ZNF654 (zinc finger protein 654)
- ANGPT1 (angiopoietin 1)
- SELENOT (selenoprotein T)
- ZNHIT2 (zinc finger HIT-type containing 2)
- CDS1 (CDP-diacylglycerol synthase 1)
- BAIAP3 (BAI1 associated protein 3)
- NRXN3 (neurexin 3)
- ZFAND1 (zinc finger AN1-type containing 1)
- TAS2R31 (taste 2 receptor member 31)
- CPSF3 (cleavage and polyadenylation specific factor 3)
- ZNF534 (zinc finger protein 534)
- DENND6B (DENN domain containing 6B)
- NOX3 (NADPH oxidase 3)
- SLC22A2 (solute carrier family 22 member 2)
- MRPS18A (mitochondrial ribosomal protein S18A)
- COX15 (cytochrome c oxidase assembly factor COX15)
- HENMT1 (HEN methyltransferase 1)
- STK40 (serine/threonine kinase 40)
- CLINT1 (clathrin interactor 1)
- LRRC4 (leucine rich repeat containing 4)
- SLC5A6 (solute carrier family 5 member 6)
- ZSCAN30 (zinc finger and SCAN domain containing 30)
- KLHL7 (kelch like family member 7)
- SPRY2 (sprouty RTK signaling antagonist 2)
- CLCN3 (Cl-/H+ antiporter 3)
- ETNK2 (ethanolamine kinase 2)
- MRRF (mitochondrial ribosome recycling factor)
- H4C8 (H4 clustered histone 8)
- KLK10 (kallikrein related peptidase 10)
- PIGM (phosphatidylinositol glycan anchor biosynthesis class M)
- C1QTNF3 (C1q and TNF related 3)
- LARS2 (leucyl-tRNA synthetase 2, mitochondrial)
- CYB5A (cytochrome b5 type A)
- LRP10 (LDL receptor related protein 10)
- CSNK1G1 (casein kinase 1 gamma 1)
- AAMP (angio associated migratory cell protein)
- CALCOCO1 (calcium binding and coiled-coil domain 1)
- NCOR2 (nuclear receptor corepressor 2)
- SUGCT (succinyl-CoA:glutarate-CoA transferase)
- ARMC1 (armadillo repeat containing 1)
- RAC3 (Rac family small GTPase 3)
